# LJP006 HME1 24H-PI-103-0.37

Organism: Homo sapiens
Source: Enrichr library LINCS L1000 Chem Pert
Set type: genes differentially expressed after treatment with a drug or compound
Resource: https://clue.io/

Up-regulated or higher (85):
MFAP5, EIF4A2, STK38L, MXI1, RB1CC1, ACTG2, ACKR3, NDRG1, RND3, HBP1, OLFM4, VNN1, LAMA3, CTDSP2, HDAC9, ASMTL, NPC1, PDGFD, CALCOCO2, POLR1D, FEZ1, IGBP1, RPS6KA2, CPD, BASP1,
VAT1, GRN, SNHG32, PCK1, LYST, AHNAK2, ITPR3, VPS13B, RIOK3, CEMIP, DUSP22, CCDC92, DAB2, MTSS1, TUBB2B, ABCA1, GPC4, SPATA20, RABGGTB, NBR1, CNPPD1, CTH, DUSP4, IRS2, EIF3E,
PABPC3, SQSTM1, FCGBP, ZNF277, CAMK2N1, RPL36, EGFR, CXADR, VPS51, TNFSF10, GCNT3, CDK5RAP3, HMGA2, EPHB2, EIF3F, TPP1, KCNMA1, IGFBP7, IGF2BP2, NOP53, SWAP70, LAMC2, EIF4B, NPDC1, PLCB4,
LGALS3, CST1, REG1A, IDS, ATP9A, CD55, BTG1, SNX11, RNMT, IFITM1

Down-regulated or lower (100):
- ADI1 (acireductone dioxygenase 1)
- AKR1B10 (aldo-keto reductase family 1 member B10)
- AKR1C3 (aldo-keto reductase family 1 member C3)
- APOBEC3B (apolipoprotein B mRNA editing enzyme catalytic subunit 3B)
- AURKA (aurora kinase A)
- BIRC5 (baculoviral IAP repeat containing 5)
- BUB1 (BUB1 mitotic checkpoint serine/threonine kinase)
- CA12 (carbonic anhydrase 12)
- CALR (calreticulin)
- CCNA2 (cyclin A2)
- CCNF (cyclin F)
- CD69 (CD69 molecule)
- CDC25A (cell division cycle 25A)
- CDC42 (cell division cycle 42)
- CDCA3 (cell division cycle associated 3)
- CDH1 (cadherin 1)
- CDK1 (cyclin dependent kinase 1)
- CDKN3 (cyclin dependent kinase inhibitor 3)
- CEP15 (centrosomal protein 15)
- CEP55 (centrosomal protein 55)
- CKS1B (CDC28 protein kinase regulatory subunit 1B)
- CKS2 (CDC28 protein kinase regulatory subunit 2)
- COL1A2 (collagen type I alpha 2 chain)
- CPE (carboxypeptidase E)
- CSE1L (chromosome segregation 1 like)
- CYP51A1 (cytochrome P450 family 51 subfamily A member 1)
- DBF4 (DBF4-CDC7 kinase regulatory subunit)
- DDIT4 (DNA damage inducible transcript 4)
- DHCR24 (24-dehydrocholesterol reductase)
- DHCR7 (7-dehydrocholesterol reductase)
- DHRS2 (dehydrogenase/reductase 2)
- DLGAP5 (DLG associated protein 5)
- EBP (EBP cholestenol delta-isomerase)
- EMP2 (epithelial membrane protein 2)
- EZH2 (enhancer of zeste 2 polycomb repressive complex 2 subunit)
- FASN (fatty acid synthase)
- FEN1 (flap structure-specific endonuclease 1)
- FOXM1 (forkhead box M1)
- G6PD (glucose-6-phosphate dehydrogenase)
- GINS1 (GINS complex subunit 1)
- GINS2 (GINS complex subunit 2)
- GLIPR1 (GLI pathogenesis related 1)
- GTSE1 (G2 and S-phase expressed 1)
- H2AX (H2A.X variant histone)
- H4C3 (H4 clustered histone 3)
- HACD3 (3-hydroxyacyl-CoA dehydratase 3)
- HAT1 (histone acetyltransferase 1)
- HMGCS1 (3-hydroxy-3-methylglutaryl-CoA synthase 1)
- HPGD (15-hydroxyprostaglandin dehydrogenase)
- IDI1 (isopentenyl-diphosphate delta isomerase 1)
- INSIG1 (insulin induced gene 1)
- ITGB1BP1 (integrin subunit beta 1 binding protein 1)
- KIF20A (kinesin family member 20A)
- KPNA2 (karyopherin subunit alpha 2)
- KRT14 (keratin 14)
- LMNB1 (lamin B1)
- LMO4 (LIM domain only 4)
- LSM4 (LSM4 homolog, U6 small nuclear RNA and mRNA degradation associated)
- LTF (lactotransferrin)
- MAD2L1 (mitotic arrest deficient 2 like 1)
- MCM10 (minichromosome maintenance 10 replication initiation factor)
- MSMO1 (methylsterol monooxygenase 1)
- MYCBP (MYC binding protein)
- NCAPG2 (non-SMC condensin II complex subunit G2)
- NCAPH (non-SMC condensin I complex subunit H)
- NEB (nebulin)
- NEIL3 (nei like DNA glycosylase 3)
- NEK2 (NIMA related kinase 2)
- NET1 (neuroepithelial cell transforming 1)
- NPY (neuropeptide Y)
- NQO1 (NAD(P)H quinone dehydrogenase 1)
- PARP2 (poly(ADP-ribose) polymerase 2)
- PBK (PDZ binding kinase)
- PDIA4 (protein disulfide isomerase family A member 4)
- PHGDH (phosphoglycerate dehydrogenase)
- PLK1 (polo like kinase 1)
- PON2 (paraoxonase 2)
- POSTN (periostin)
- PRC1 (protein regulator of cytokinesis 1)
- RACGAP1 (Rac GTPase activating protein 1)
- RFC3 (replication factor C subunit 3)
- RFC5 (replication factor C subunit 5)
- RPA3 (replication protein A3)
- RRM2 (ribonucleotide reductase regulatory subunit M2)
- SCD (stearoyl-CoA desaturase)
- SCML1 (Scm polycomb group protein like 1)
- SHCBP1 (SHC binding and spindle associated 1)
- SPC25 (SPC25 component of NDC80 kinetochore complex)
- SQLE (squalene epoxidase)
- SUV39H1 (SUV39H1 histone lysine methyltransferase)
- TACC3 (transforming acidic coiled-coil containing protein 3)
- TBC1D9 (TBC1 domain family member 9)
- TK1 (thymidine kinase 1)
- TOP2A (DNA topoisomerase II alpha)
- TRIP13 (thyroid hormone receptor interactor 13)
- TSPAN13 (tetraspanin 13)
- UBE2C (ubiquitin conjugating enzyme E2 C)
- UBE2S (ubiquitin conjugating enzyme E2 S)
- YKT6 (YKT6 vesicular SNARE protein)
- ZWINT (ZW10 interacting kinetochore protein)
